Organism: Homo sapiens
Source: Harmonizome dataset DeepCoverMOA Drug Mechanisms of Action
Set type: drug perturbation
Association: gene-small molecule associations by differential expression of gene following small molecule perturbation
Measurement: protein expression by mass spectrometry

High expression (100):
DNAH12, ARHGEF19, DOCK3, ZNF624, ARHGAP44, TNXB, IER3IP1, KIF26A, IDUA, EYS, IRAK2, CNTLN, ZFP90, AKAP6, GPATCH2L, CNST, FMNL3, TBC1D16, ACSL6, OPA3, R3HDM4, TNFRSF1A, HTD2, ALK, TROAP,
ZNF808, HDDC3, PJA1, PIM1, WNT16, MYH6, FOXRED2, IGFN1, KNDC1, MYO15B, FIZ1, PTPDC1, E4F1, PLXNB1, DUS4L, DERPC, H3C1, MT1X, UPRT, SLC30A3, GPR161, HFE, METAP2, TMC6, CBX7,
ENTPD7, TMCC1, BBS10, SHLD2, PRG4, MT1L, ZC3HAV1, FHIP1A, SQSTM1, PLAU, HYCC2, ABCA13, ZNF37A, EEPD1, ABCC10, SMAD3, TUB, SATB2, TMPO, TLE1, RAET1G, RFNG, PLEKHG4, IKBKG, CFAP418,
FN1, PWWP2A, DTD1, EPDR1, CDC25B, DMAC2L, FAM171B, C2CD2L, SPEG, TMEM64, CHSY3, GPRASP2, ELK3, SUPT7L, TRMT2B, YWHAZ, SEC22A, ZYG11B, ARL13B, PLEKHG5, PXYLP1, HGFAC, VWA5A, BLOC1S5, ACTN4

Low expression (100):
- ALPK3 (alpha kinase 3)
- PREX1 (phosphatidylinositol-3,4,5-trisphosphate dependent Rac exchange factor 1)
- PIP (prolactin induced protein)
- KMT2B (lysine methyltransferase 2B)
- VAV1 (vav guanine nucleotide exchange factor 1)
- PIGL (phosphatidylinositol glycan anchor biosynthesis class L)
- KIAA0753 (KIAA0753)
- CCDC110 (coiled-coil domain containing 110)
- TBX3 (T-box transcription factor 3)
- ATP6V1F (ATPase H+ transporting V1 subunit F)
- AXIN2 (axin 2)
- B2M (beta-2-microglobulin)
- RASSF3 (Ras association domain family member 3)
- MRPL50 (mitochondrial ribosomal protein L50)
- SLC27A3 (solute carrier family 27 member 3)
- LRRCC1 (leucine rich repeat and coiled-coil centrosomal protein 1)
- PRR36 (proline rich 36)
- ABCA3 (ATP binding cassette subfamily A member 3)
- ZNF275 (zinc finger protein 275)
- MAP2K5 (mitogen-activated protein kinase kinase 5)
- ARL5A (ARF like GTPase 5A)
- RGPD8 (RANBP2 like and GRIP domain containing 8)
- BBS9 (Bardet-Biedl syndrome 9)
- MITD1 (microtubule interacting and trafficking domain containing 1)
- IL6ST (interleukin 6 cytokine family signal transducer)
- FKBP1A (FKBP prolyl isomerase 1A)
- ARID5B (AT-rich interaction domain 5B)
- EPOP (elongin BC and polycomb repressive complex 2 associated protein)
- ROR1 (ROR family WNT receptor 1)
- CCDC138 (coiled-coil domain containing 138)
- PARPBP (PARP1 binding protein)
- SH2B3 (SH2B adaptor protein 3)
- HNRNPU (heterogeneous nuclear ribonucleoprotein U)
- DOP1A (DOP1 leucine zipper like protein A)
- ZNF580 (zinc finger protein 580)
- NDFIP1 (Nedd4 family interacting protein 1)
- TYK2 (tyrosine kinase 2)
- DENND3 (DENN domain containing 3)
- TGFBR1 (transforming growth factor beta receptor 1)
- ZCCHC14 (zinc finger CCHC-type containing 14)
- ANKRD22 (ankyrin repeat domain 22)
- RGN (regucalcin)
- ZDHHC21 (zDHHC palmitoyltransferase 21)
- TSN (translin)
- DCBLD1 (discoidin, CUB and LCCL domain containing 1)
- JPT1 (Jupiter microtubule associated homolog 1)
- FKBP2 (FKBP prolyl isomerase 2)
- ZNRF1 (zinc and ring finger 1)
- GSR (glutathione-disulfide reductase)
- HERC6 (HECT and RLD domain containing E3 ubiquitin protein ligase family member 6)
- LGALSL (galectin like)
- ZBTB39 (zinc finger and BTB domain containing 39)
- CDC26 (cell division cycle 26)
- PTTG1IP (PTTG1 interacting protein)
- HPS1 (HPS1 biogenesis of lysosomal organelles complex 3 subunit 1)
- SRXN1 (sulfiredoxin 1)
- SLC3A2 (solute carrier family 3 member 2)
- GUCD1 (guanylyl cyclase domain containing 1)
- MEST (mesoderm specific transcript)
- SPSB3 (splA/ryanodine receptor domain and SOCS box containing 3)
- TCEA2 (transcription elongation factor A2)
- SLC2A3 (solute carrier family 2 member 3)
- RNF17 (ring finger protein 17)
- RAD51B (RAD51 paralog B)
- NPHP1 (nephrocystin 1)
- NHSL1 (NHS like 1)
- ARG2 (arginase 2)
- LIX1L (limb and CNS expressed 1 like)
- STK17B (serine/threonine kinase 17b)
- NENF (neudesin neurotrophic factor)
- PDRG1 (p53 and DNA damage regulated 1)
- KLHL29 (kelch like family member 29)
- SLC35A3 (solute carrier family 35 member A3)
- CAPZB (capping actin protein of muscle Z-line subunit beta)
- ZNF385B (zinc finger protein 385B)
- PDE4B (phosphodiesterase 4B)
- ASTE1 (asteroid structure-specific endonuclease 1)
- NHLRC3 (NHL repeat containing 3)
- ADAMTS7 (ADAM metallopeptidase with thrombospondin type 1 motif 7)
- S100A5 (S100 calcium binding protein A5)
- SOX4 (SRY-box transcription factor 4)
- PRMT8 (protein arginine methyltransferase 8)
- ZDHHC18 (zDHHC palmitoyltransferase 18)
- CEP68 (centrosomal protein 68)
- NEK4 (NIMA related kinase 4)
- PALM3 (paralemmin 3)
- SDF2 (stromal cell derived factor 2)
- MICB (MHC class I polypeptide-related sequence B)
- PLEKHF2 (pleckstrin homology and FYVE domain containing 2)
- PDE4A (phosphodiesterase 4A)
- LINGO1 (leucine rich repeat and Ig domain containing 1)
- ABHD17B (abhydrolase domain containing 17B, depalmitoylase)
- PTPN3 (protein tyrosine phosphatase non-receptor type 3)
- PPP2R3A (protein phosphatase 2 regulatory subunit B''alpha)
- GMIP (GEM interacting protein)
- CTHRC1 (collagen triple helix repeat containing 1)
- CASP10 (caspase 10)
- ATE1 (arginyltransferase 1)
- KLHL23 (kelch like family member 23)
- PCNX3 (pecanex 3)

Gene set: AQ-390/43364023
Link: https://pubchem.ncbi.nlm.nih.gov/compound/15944574
